# CPC006 A549 6H-BRD-K54256913-10.0

Organism: Homo sapiens
Source: Enrichr library LINCS L1000 Chem Pert
Set type: genes differentially expressed after treatment with a drug or compound
Resource: https://clue.io/

Up-regulated or higher (31):
- APAF1 (apoptotic peptidase activating factor 1)
- APOE (apolipoprotein E)
- ARL4C (ARF like GTPase 4C)
- CA14 (carbonic anhydrase 14)
- CD44 (CD44 molecule (IN blood group))
- CR2 (complement C3d receptor 2)
- CTDSPL (CTD small phosphatase like)
- CUEDC1 (CUE domain containing 1)
- DDB2 (damage specific DNA binding protein 2)
- ECH1 (enoyl-CoA hydratase 1)
- EGFR (epidermal growth factor receptor)
- ETS2 (ETS proto-oncogene 2, transcription factor)
- FAM163A (family with sequence similarity 163 member A)
- FUS (FUS DNA/RNA binding protein)
- GUCY1A1 (guanylate cyclase 1 soluble subunit alpha 1)
- HGF (hepatocyte growth factor)
- KRT8P12 (keratin 8 pseudogene 12)
- NOL3 (nucleolar protein 3)
- NOTCH1 (notch receptor 1)
- PIK3R3 (phosphoinositide-3-kinase regulatory subunit 3)
- PKLR (pyruvate kinase L/R)
- PPARD (peroxisome proliferator activated receptor delta)
- PPIL2 (peptidylprolyl isomerase like 2)
- PRUNE1 (prune exopolyphosphatase 1)
- PSMB10 (proteasome 20S subunit beta 10)
- PSME2 (proteasome activator subunit 2)
- RASGRF1 (Ras protein specific guanine nucleotide releasing factor 1)
- RPN1 (ribophorin I)
- SFN (stratifin)
- TBC1D31 (TBC1 domain family member 31)
- TFDP1 (transcription factor Dp-1)

Down-regulated or lower (41):
- GBE1 (1,4-alpha-glucan branching enzyme 1)
- SHTN1 (shootin 1)
- CDC14B (cell division cycle 14B)
- ITGB4 (integrin subunit beta 4)
- SPAG1 (sperm associated antigen 1)
- KAZN (kazrin, periplakin interacting protein)
- PCM1 (pericentriolar material 1)
- EED (embryonic ectoderm development)
- TCF21 (transcription factor 21)
- KHDRBS1 (KH RNA binding domain containing, signal transduction associated 1)
- BCAT2 (branched chain amino acid transaminase 2)
- CLOCK (clock circadian regulator)
- SESN1 (sestrin 1)
- PTPRC (protein tyrosine phosphatase receptor type C)
- TMEM230 (transmembrane protein 230)
- ENPP1 (ectonucleotide pyrophosphatase/phosphodiesterase 1)
- NPAS2 (neuronal PAS domain protein 2)
- ERAL1 (Era like 12S mitochondrial rRNA chaperone 1)
- APMAP (adipocyte plasma membrane associated protein)
- HLA-DRA (major histocompatibility complex, class II, DR alpha)
- ARHGAP33 (Rho GTPase activating protein 33)
- HBB (hemoglobin subunit beta)
- IFNA14 (interferon alpha 14)
- HGD (homogentisate 1,2-dioxygenase)
- GJD2 (gap junction protein delta 2)
- TDRD3 (tudor domain containing 3)
- DPF2 (double PHD fingers 2)
- LAMB4 (laminin subunit beta 4)
- LHFPL6 (LHFPL tetraspan subfamily member 6)
- APEH (acylaminoacyl-peptide hydrolase)
- CD8B (CD8 subunit beta)
- AASS (aminoadipate-semialdehyde synthase)
- ATP6V1E1 (ATPase H+ transporting V1 subunit E1)
- STK17A (serine/threonine kinase 17a)
- HDGFL3 (HDGF like 3)
- LMF2 (lipase maturation factor 2)
- CA4 (carbonic anhydrase 4)
- EPS8L2 (EPS8 signaling adaptor L2)
- PSMA7 (proteasome 20S subunit alpha 7)
- IPO7 (importin 7)
- CLEC16A (C-type lectin domain containing 16A)
